# Sulconazole-1200 mg/kg in Corn Oil-Rat-Liver-3d

Organism: Rattus norvegicus
Source: Enrichr library DrugMatrix
Set type: genes differentially expressed in rat or human cells and tissues after a compound
Resource: https://ntp.niehs.nih.gov/drugmatrix/

Up-regulated or higher (296):
Zfp354a, Psmd12, Glul, Ttn, Emc2, Cmbl, Tmem14c, Depp1, Fetub, Csde1, Adora3, Idi1, Atp6v1c1, Ccl6, Serf2, Mmp2, Pmvk, Fcna, Mrps33, Mrpl32, Tbca, Ttc13, Nme1, Mrps5, C5l1,
Eif5, Chst10, Psenen, Egfr, Kat2b, Mtx2, Asgr1, Selenof, Psmb7, Adra1b, Sec11a, Mrps28, Cp, Scp2, Pecr, Pck1, Pmpca, Akr7a3, Ndufb8, Tmem150a, Selenop, Slc38a4, Zfhx4, Mrps7, Ephx1,
Bola1, Ahcy, Rarres2, Bsg, Nedd8, Vmp1, Cyp2c11, Serping1, Psma4, Gbe1, Pabir1, Cox7b, Psmb3, Pbld1, Erp29, Pitpnb, Acsl4, Psme4, Hmgcs1, Gda, LOC302085, Fgf2, Dnajc15, Pah, Fkbp11,
Tnfsf12, C1qc, Tmem208, Ndufb11, Med1, Rdh16, Mgst1, Itih4, Stau1, Psmd2, Tob2, Vps51, Inhbe, Ugt2b15, Tyrobp, Psma5, Cdc42, Rab17, Creg1, Rpl32, Asic3, Copz1, Lcn2, Esd, Mgat4b,
Acly, Pdcd6ip, Nudt4, Arg1, Eef1b2, Clu, Adamts1, Cyp3a18, Secisbp2l, Timm10, Clk4, Use1, Rnd2, Psmd4, Rpl12, Serpina10, Mgat3, C1qa, Ppcs, Banf1, Sdf2l1, Pon1, Smad5, Gnmt, Gsta3,
Mpc1, Cd14, Ran, Cd302, Sert1, A2m, SULT1C1, C1s, Pfdn5, Baat, Pxmp4, Cyp51, Cyp2c22, Ppa1, Ube2l6, Tmem223, Araf, Cyp7a1, P2ry2, Sult1e1, Atp6v0b, Pacc1, Sub1, Cul3, Enpp2,
Cyp2a2, Yipf1, Rida, Amfr, Gsta2, Rpl6, G6pc1, UGT1A6, Bnip3l, Hspb8, Osbpl9, Cyp3a23-3a1, Pcolce, Ltap1, Psma6, Selenoi, Gc, Isca2, Txn1, Map2k5, Commd6, Lypla1, Orm1, Son, Abi1,
Stat3, Rnls, Aif1, Eef2, Sdhb, Cdc50a, Plpp3, Ibsp, Tfrc, Tmem256, Ldhd, Apoa2, Aifm1, Dnajc3, Ctsl, Rpp14, Comt, C4bpa, Cpne3, Inmt, Ddx27, Washc3, Nqo1, Tmem135, Pdcd2,
Ube2b, Lamp1, Rbp1, Pfdn1, Sar1b, Prxl2b, Uqcc2, Hsd17b10, Gck, Wfdc2, Glod4, Arf5, Tmem97, Churc1, Glod5, Lman1, Gadd45gip1, Psmd3, Tpsb2, Htra1, Sult1a1, Pfkfb1, Serpina11, Cstb, Tnfrsf1a,
Cyp2c6, C2, Grpel1, Rbis, Lrp1, Ivd, Echdc2, C3, Mrpl16, Dcxr, Hp, Ndufv2, Rpl35a, Popdc2, Tln2, Emc3, Fgb, Enpp3, Cyp1a2, Rps20, Ubl3, Serpina3n, Bach1, Ifrd1, Babam2,
Cd74, Atp5f1a, Cdo1, Os9, Hao2, Tmem205, Pxmp2, Rps10, Hrg, Pts, Tgoln2, Nlgn2, Ctla2a, Msrb1, Stt3b, Nptxr, Cideb, Glrx3, Nfib, Atp2b1, Psmb10, Ube2g2, Adipor2, Mat1a, Ppp1ca,
Tsku, S100a9, Klf6, HSD3B, Nit1, Cxcl1, Sds, Klf9, Psma2, Enc1, Nme2, Hmga2, Psmb4, Tmed7, Cops4, Gstt3, Fmo5, Psmc2, Tacr1, Slc19a2, Tmem176a

Down-regulated or lower (304):
Ywhah Ang Aldh3a2 Tm4sf4 Slc10a1 Rps11 Wbp2 Adtrp Hspa5 Rnf10 Thada Atp5mc3 Ier2 Rnf5 Avpr1a Rpl10a Manf Gne Abcc6 Mst1 Acaa2 Thnsl2 Myh9 Ebp Acadl
Rps17 Suclg1 Rab29 C9 Smpd1 Rnasek Prlr Apoa5 Mtarc2 Itih3 Ctsc Tpt1 Rack1 Rps3a Gk Eci3 Lgals8 Agl Atp5mc2 Plg Apoa1 Unc5a Sod2 LOC120101643 Cth
Acsl1 Mif Npm1 Rps8 Rpl23 Nme3 Uqcrh Crot Sult2a1 Peli1 Tmed10 Rps15 Sigmar1 Prodh2 Map2k1 Dab2ip Dstn Adh1c Fahd2a Bzw1 Apoc1 Gdi2 Hprt1 Plbd2 Fbp1
Vegfa Hhex Dmgdh Slc27a2 Cpn1 Tram1 Mrps16 Akr1a1 Msmo1 Papss2 Znrf1 Ptgr1 Cxcl12 Maob Cyp2e1 Phb2 Hnrnpm Dus1l Gclm Cyp4f6 Crat Dpys Kank1 Fasn Zfp36l1
Hacd2 Bmp1 Acy1 Apoe Fabp7 Ehhadh Cycs Mrps12 Uso1 Shmt2 P4hb Pmm2 Lhpp Ndufb10 Dgat2 G0s2 Dpyd Rps19 Alad Abhd14b Icam1 Fkbp1a Tent2 Acadm Gjb1
Psme2 Cldn3 Lcat Rrp7a Serpina3m Alg5 Stmn1 Notch2 Hspe1 Abcb11 Helz2 Phlda3 Slc25a30 Rps6 Ctdsp1 Psmc1 Pgk1 Acaa1b Pttg1ip Ccdc47 RGD1561181 Tubb4b Ndufa10l1 Pon2 Akr1d1
Atp5f1d C4bpb Mtarc1 Ftcd Abcc2 Ssna1 Etf1 Lipc Mrpl41 Ei24 Nsdhl Btbd2 Anapc5 Psma1 Tm9sf1 Atp5mc1 Pklr Rnase4 Rdh7 Nedd4 Alb Cept1 Bcap31 Copa Sparc
Adi1 Btf3 Tpm4 Nr3c1 Serpina3c Ninj1 Atp5po Canx Bckdhb Cfi Slc16a1 Retsat Auh Mdh2 Rpl39 Slc2a2 Cuta Aox1 Cpb2 Cisd1 Slc37a4 Ldha Arf4 Sod1 Tmed9
Snrnp25 Gadd45a Pdia3 Hal Dhtkd1 Acox1 Acadvl Slc25a3 Agxt2 Perp Mrfap1 Id3 Nfe2l2 Ca3 Nrep Sephs1 Prdx2 Atp5pb Hsbp1 Gamt Calm3 Rpsa Pnp Cdipt Hcfc1r1
Mtch2 Cdip1 Kynu Micos10 Cdh1 Pdia4 Psmg1 Cfl1 Serpind1 LOC120102456 Creld2 Cyb5a Ugp2 Srd5a1 Reln C1qbp Azgp1 Dio1 Spcs3 Zfp36 Mpst Cox5a Sumo3 Nnt Ddc
Ppp1r3c Macrod1 Rpl10 Gfm1 RGD1565889 Ptgis Fgfr2 Txnip Hadh Slc6a13 Calm2 Pgam1 Gstm1 Pemt Tst Haao Vkorc1 Bri3 Prdx1 Spp2 Wsb2 Ndufaf8 Fabp1 Pgrmc1 Decr1
Fth1 Ppp2r1b Ces1c Sec11c Hsd17b6 Tcp1 Sdhd Ppif Tmed2 Rcbtb2 Osgin1 Ppp3r1 Cebpa Lamp2 Arhgef19 Slc22a1 Hacl1 Hmgn1 Hsd17b2 Fh Akr1c14 Ccdc80 Cyp2f4 Copg1 Srsf5
Ldhal1 Ddx1 Galnt11 Fads1
